Organism: Mus musculus
Source: Enrichr library Gene Perturbations from GEO
Set type: genes differentially expressed after knockdown, knockout, mutation or overexpression of the named gene
Resource: http://www.ncbi.nlm.nih.gov/geo/

Up-regulated or higher (311):
LOC729603, Ndfip2, Cd81, Unc50, Myl6, Rps21, Itgav, Rpl41, Scpep1, St13, Atp5pf, RNU6-1, Dnajb11, Ly6e, Gtf3a, Rab2b, Gne, Lmnb2, Ghitm, Il6, Llgl1, Ier3, Uqcrq, Papss2, Tgoln2,
Epn1, Slc75a1, Olr1, RN7SL1, Zdhhc7, Oaf, TMED10P1, Psmb4, Tgfbi, Tns3, Cdk2ap1, Tmem123, Rars1, Snca, Arcn1, Lipa, Trmt112, Tubb3, Tcf25, Mdh2, Bola3, Rab31, C5ORF15, Ifitm3, Shc1,
Pam, Ak3, Dio2, Cox5b, Cldn11, Rpl30, Msh3, SLC35E2B, Fndc3b, Rpl39, Lasp1, Lrp10, Tnfrsf21, Ubxn4, Acly, Serpine2, Psma6, Cox7a2, Dusp1, Rps10, FTH1P3, Rab22a, Actg1, Fam177a, Ddit4,
Reep5, Tmco1, Slc9d1, Gnb1, Ccnd3, Rps12, Cyp1b1, Ninj1, FTL, Tax1bp1, Capn5, Cemip2, Il1a, MT1F, Adora2b, Cab39, P3h2, Psmb10, Ptges, Itm2b, Hdac1, Mmp13, Ppp1r11, Ppp1r14b, Gtf2f2,
Slc30a9, Manf, Set, Ptprk, Pde4c, Hsp90b1, Coxfa4, Cyba, Rplp2, Isg15, Atp6ap1, Aimp2, Twsg1, Plod2, Errfi1, Copa, Ifitm2, Mapre1, Wbp2, Cox7c, C12ORF10, Rhbdf1, P4hb, Ywhaz, Epas1,
AKR1C3, Rpl12, Pja2, Psmc1, Acadm, Leprot, Ccni, Ctsl, Cdc16, Yif1a, Faf2, Uros, Cirbp, Anapc13, Snrpg, Sfrp1, Prdx1, Il13ra1, Npm3, H2bc12, Btf3, Krt81, Gstp1, Ndufb5, Ncoa4,
Rraga, Hddc2, Rps11, Pgm1, Sumo3, Col7a1, Rpl35, Itga2, Ifngr1, Gbp2, Plau, Tmem87a, Hspa5, Lpp, Anxa5, Smim14, Prdx5, Cox17, Lair1, Cxxc5, Copb1, Slc20a1, Abca1, Mapk6, Commd6,
Gns, Gdf15, Tkt, Emp3, Bgn, Pdhb, Sec61a1, Eif3i, Sec61g, ANXA2P2, S100a6, TNFRSF6B, Cdc25b, Vegfc, SNAR-A1, Sdhb, Atp5f1a, Dad1, Col5a1, Timp1, Cebpd, Psmb1, Atp6v0e, Jund, ZNF674,
Ndufa1, UQCRBP1, Cdh2, Hpcal1, Chmp4b, Tpm2, Cox6c, Hsbp1, RNU6-15P, Dcbld2, Rpsa, Rpl15, Tmem179b, Trnp1, Clic1, Slc2a6, Eef2, RAMP2-AS1, Psmc2, Rpl31, Sgsm2, Phpt1, Mmadhc, Sparc, Atic,
Rpl3, Rps27l, Hspb1, Dars1, Sqstm1, Rpl18, Anxa1, Lamc1, Mgst3, Slirp, SNORA12, Chchd2, Cav2, Actr2, Pxdn, LINC01420, RPSAP9, Pirb, Psma4, Rai14, Myl6b, Cebpb, Sh2b3, Akr1b1, Spock1,
Timp3, Lgals1, Gpx4, Fscn1, Tram1, MT1X, Tmsb4x, Park7, Ndufs8, Sdcbp, Tomm7, Atraid, Slc16a3, Vps51, Tfpi, Drap1, Tmem59, Arl2bp, Ifi44, Ndufv2, Vasn, Perp, Kynu, Palld, Zic2,
Dhrs3, F3, TUBA3FP, Fth1, Tma7, Mrpl33, Rnd3, Heg1, Col5a2, Shisa2, Klhl5, Cd44, Tnfrsf11b, Pisd, Slc7a5, Vcl, Brd2, Scarb2, Prcp, Il1b, RPL13AP20, Col4a1, Psma5, Ptgs2, Wnt5a,
Rhoc, Farsb, C1qbp, Cox6b1, Stt3a, Akt1, Pls3, Neto2, Sertad2, Ccl20, Adm

Down-regulated or lower (289):
MT1E, Hnrnpab, Rbmx, Krt80, Gmps, Srsf1, Atp5f1b, Rad51ap1, Bnip3, Tyms, Tomm34, Mcm6, UQCRHL, Sgk1, Mcm3, Ahcy, H2az1, Rps25, Mtch1, Pcid2, Gspt1, Mat2a, Nusap1, Mtap, Tuba1c,
Rps6, Nsun2, Rpa2, Atad2, Rps13, Tuba1a, Ppp2ca, Cstb, Snrpa1, Odc1, H4c3, Srsf6, Calm2, Cdk1, Pcbp2, Snx3, Ybx1, Rpf2, Lyn, Ccnd1, Tomm70a, Eif4h, Ckap2l, Ywhah, Hspe1,
Dnajc9, Dhx15, Ddx24, Hnrnpm, Cse1l, Vim, Bzw2, Melk, Rps2, Nop56, Ptdss1, Mcm7, Hsp90ab1, Mcm5, Kpnb1, Rrm1, Rpl5, Exosc3, Csrp1, Cops3, Ddx5, Psat1, Glrx5, Rps5, Khdrbs1,
Polr2d, Eif4a3, Basp1, Nop58, Drg1, Eif3h, RPL13AP5, Mrpl11, Bub3, Ddx39a, Pttg1, Skp2, Rpa1, Cct8, Srp9, Rfc3, Tmem106c, Azin1, Mdc1, Nxt1, Rrm2, Rpl19, Snhg8, Oaz1, Hspd1,
Bud31, Uhrf1, Cops5, Med6, Sco1, Zfas1, Tfam, Dpm1, Ciao2a, Arf4, Rsl1d1, Rps3a1, Eif3l, Hprt1, Rps9, Rfc4, Spdl1, Nceh1, Ccn1, Paics, Nsmce4a, Adrb2, Slbp, Atf4, Tug1,
Tubb4a, Cdc20, Cxcl1, Erh, Vma21, Snhg6, Ndufaf2, Atp6v1d, Tpt1, Lsm3, Msh6, Rps17, Tagln2, Dync1li2, Ranbp1, Calm3, C15ORF52, Zmpste24, Ccn2, Dnmt1, Dazap2, Rcc2, Ptpmt1, Rpl24, Uba52,
Prps1, Dek, Pfdn1, Cavin1, Cks1b, Slc25a5, Stx3, Ndufab1, Cdca5, Cenpw, Gng12, Hexb, Snrpf, Ybx3, Timm23, Utp4, Commd8, Rpl13a, Mad2l1, Ung, Ggct, Serpine1, Tubb4b, Psmg2, ZNF519,
Hnrnpd, Arhgdib, Ran, Rpl8, Med20, Rbm22, HNRNPA1P33, Acp1, Dera, Nup107, Cmss1, Prickle4, Rps3, Ctnnal1, Txn1, C6ORF48, Mrpl37, Aurka, Glo1, Cep20, Sae1, KIAA0020, Eno1, Stoml2, Rangap1,
Cdca7, Tpx2, Fen1, Tk1, Ipo5, Tubb6, Mcm4, Rtn4, Ets1, ATP5EP2, Ppp1cc, Got2, FLJ43681, Ezr, Mrps17, Rpl27, Eloc, Pa2g4, Cks2, Srsf2, Glrx3, Myc, Cops7a, Rps20, Cdc37,
Dnaja1, Tmem109, Polr2k, Rpl21, Rheb, PTTG3P, Psmb2, Rpp21, Dennd2a, Marchf4, Anp32b, Pole3, Ppp6c, Sqle, Lsm2, Gadd45a, Rpl10a, Psme4, Eif3d, Rnmt, Aurkb, Cdca4, Lyar, Etfa, Ywhaq,
Crls1, Crim1, Cdc45, Tuba1b, Rrp15, Srsf5, Snhg1, RPS26P11, Hspa8, Ccna2, Nudc, Znhit3, Top2a, Hmgb2, Cav1, Hsph1, MT2A, Wwc1, Malsu1, Pabpc4, Rps19, Suz12, Commd7, Cmc2, Tomm6,
Tex30, Pithd1, Aldh1a3, Ube2t, Hsp90aa1, Rps29, Timcc, Igf2bp3, Gng10, Adsl, Ckap2, Sms, Ilf2, Ncapg

Set: Zmpste24 KD mouse GSE41799 sample 2919
Study: GSE41799
